# Allantoin_HepG2/C3A

Organism: Homo sapiens
Source: Harmonizome dataset Tahoe Therapeutics Tahoe 100M Perturbation Atlas
Set type: drug perturbation
Association: gene-drug perturbation associations by differential expression of gene following drug perturbation
Measurement: gene expression by RNA-seq

Allantoin perturbation in HepG2/C3A cell line (Tahoe Therapeutics)

Increased expression (100):
AKAP12 MT2A IGFBP1 SERPINA1 TIMP1 DCBLD2 ITGA2 SVIL LOC112694756 SAMD4A TMSB10 ATXN1 FRMD5 HMGA1 GRB10 EXT1 PITPNC1 FOXP1 ASPH BCL2L1 FAM107B VCL SMAD3 PLCB1 NKD1
RPL37A FAT1 SPATS2L STAT1 ANKRD1 RUNX1 PDLIM5 RPLP1 EGR1 HIVEP2 GPC6 RNF213 NPAS2 AGAP1 DNAH17 ABTB2 ERRFI1 RPL23 RIGI ITGB1 KYNU LPP SOX9 HPCAL1 KLF6
FLNA RPS12 RPL9 FTH1 ACTN4 PALLD SPSB1 RPL27 MCL1 MYO1E DHRS3 ASAP2 ITGB5 BCAR3 RPS19 MYH9 DIAPH1 H1-0 HDAC4 LMCD1 RASA2 SMURF2 JAG1 TIMP2 ERN1
PTPRF CTNND1 HELZ2 NDRG1 SP100 IRF2BP2 TGFBI EIF4G3 ACTN1 DST RPL37 DLC1 ITGAV ZBTB20 ABTB3 RPS8 GAPDH ZMIZ1 ISG15 IMMP2L PHLDA1 TGFBR2 SLC16A3 RSU1 IFI6

Decreased expression (100):
- FBF1 (Fas binding factor 1)
- SERPINE1 (serpin family E member 1)
- APOB (apolipoprotein B)
- FNDC3B (fibronectin type III domain containing 3B)
- C3 (complement C3)
- HSP90B1 (heat shock protein 90 beta family member 1)
- APOA2 (apolipoprotein A2)
- EML4 (EMAP like 4)
- HSP90AB1 (heat shock protein 90 alpha family class B member 1)
- ROBO1 (roundabout guidance receptor 1)
- ELL2 (elongation factor for RNA polymerase II 2)
- PABPC1 (poly(A) binding protein cytoplasmic 1)
- A2M (alpha-2-macroglobulin)
- LYZ (lysozyme)
- TMEM123 (transmembrane protein 123)
- PTPRM (protein tyrosine phosphatase receptor type M)
- HSP90AA1 (heat shock protein 90 alpha family class A member 1)
- HSPD1 (heat shock protein family D (Hsp60) member 1)
- ACSL4 (acyl-CoA synthetase long chain family member 4)
- TRIM26 (tripartite motif containing 26)
- AHSG (alpha 2-HS glycoprotein)
- RPS6 (ribosomal protein S6)
- VPS54 (VPS54 subunit of GARP complex)
- PLOD2 (procollagen-lysine,2-oxoglutarate 5-dioxygenase 2)
- PDIA3 (protein disulfide isomerase family A member 3)
- ITIH2 (inter-alpha-trypsin inhibitor heavy chain 2)
- SOD2 (superoxide dismutase 2)
- CPE (carboxypeptidase E)
- SESTD1 (SEC14 and spectrin domain containing 1)
- PCBP2 (poly(rC) binding protein 2)
- JMJD1C (jumonji domain containing 1C)
- GOLGA4 (golgin A4)
- RBM39 (RNA binding motif protein 39)
- ITPR2 (inositol 1,4,5-trisphosphate receptor type 2)
- MAN1A1 (mannosidase alpha class 1A member 1)
- CP (ceruloplasmin)
- P4HA1 (prolyl 4-hydroxylase subunit alpha 1)
- INSIG2 (insulin induced gene 2)
- FN1 (fibronectin 1)
- DENND4A (DENN domain containing 4A)
- PTBP3 (polypyrimidine tract binding protein 3)
- RBPJ (recombination signal binding protein for immunoglobulin kappa J region)
- TF (transferrin)
- TFPI (tissue factor pathway inhibitor)
- EPS8 (EGFR pathway substrate 8, signaling adaptor)
- ARHGAP12 (Rho GTPase activating protein 12)
- PEG3 (paternally expressed 3)
- KTN1 (kinectin 1)
- DDIT4 (DNA damage inducible transcript 4)
- EPB41L2 (erythrocyte membrane protein band 4.1 like 2)
- ID2 (inhibitor of DNA binding 2)
- APOH (apolipoprotein H)
- SCD (stearoyl-CoA desaturase)
- PEG10 (paternally expressed 10)
- ERO1A (endoplasmic reticulum oxidoreductase 1 alpha)
- PTTG1IP (PTTG1 interacting protein)
- MDM2 (MDM2 proto-oncogene)
- PPP2R5E (protein phosphatase 2 regulatory subunit B'epsilon)
- AFDN (afadin, adherens junction formation factor)
- CALR (calreticulin)
- GPC3 (glypican 3)
- HELZ (helicase with zinc finger)
- KIF5B (kinesin family member 5B)
- PTK2 (protein tyrosine kinase 2)
- OLA1 (Obg like ATPase 1)
- STAU1 (staufen double-stranded RNA binding protein 1)
- SRRM1 (serine and arginine repetitive matrix 1)
- IGF2 (insulin like growth factor 2)
- MATR3 (matrin 3)
- TBL1XR1 (TBL1X/Y related 1)
- SLC6A14 (solute carrier family 6 member 14)
- PCM1 (pericentriolar material 1)
- PDIA6 (protein disulfide isomerase family A member 6)
- ADGRG6 (adhesion G protein-coupled receptor G6)
- TAX1BP1 (Tax1 binding protein 1)
- QKI (QKI, KH domain containing RNA binding)
- SELENOP (selenoprotein P)
- MTUS1 (microtubule associated scaffold protein 1)
- SPTBN1 (spectrin beta, non-erythrocytic 1)
- KIF1B (kinesin family member 1B)
- CCNL1 (cyclin L1)
- TRA2A (transformer 2 alpha homolog)
- PERP (p53 apoptosis effector related to PMP22)
- RNF19A (ring finger protein 19A, RBR E3 ubiquitin protein ligase)
- USP3 (ubiquitin specific peptidase 3)
- POLR2A (RNA polymerase II subunit A)
- MAP3K2 (mitogen-activated protein kinase kinase kinase 2)
- PLIN2 (perilipin 2)
- UBA6 (ubiquitin like modifier activating enzyme 6)
- MBNL3 (muscleblind like splicing regulator 3)
- MAP4K4 (mitogen-activated protein kinase kinase kinase kinase 4)
- LPGAT1 (lysophosphatidylglycerol acyltransferase 1)
- UBE2D2 (ubiquitin conjugating enzyme E2 D2)
- TMEM51 (transmembrane protein 51)
- LRRC1 (leucine rich repeat containing 1)
- CAMTA1 (calmodulin binding transcription activator 1)
- MATN3 (matrilin 3)
- WDR45B (WD repeat domain 45B)
- UBR5 (ubiquitin protein ligase E3 component n-recognin 5)
- RLF (RLF zinc finger)
